Organism: Homo sapiens
Source: Enrichr library LINCS L1000 Chem Pert
Set type: genes differentially expressed after treatment with a drug or compound
Resource: https://clue.io/

Up-regulated or higher (115):
- ARHGAP25 (Rho GTPase activating protein 25)
- ATG9A (autophagy related 9A)
- CLN3 (CLN3 lysosomal/endosomal transmembrane protein, battenin)
- GNL3LP1 (G protein nucleolar 3 like pseudogene 1)
- CEP68 (centrosomal protein 68)
- ANXA2P1 (annexin A2 pseudogene 1)
- AP1M2 (adaptor related protein complex 1 subunit mu 2)
- DPM2 (dolichyl-phosphate mannosyltransferase subunit 2, regulatory)
- UBQLN2 (ubiquilin 2)
- INTS3 (integrator complex subunit 3)
- CCDC25 (coiled-coil domain containing 25)
- ARL2BP (ARF like GTPase 2 binding protein)
- DGCR11 (DiGeorge syndrome critical region gene 11)
- CNOT6 (CCR4-NOT transcription complex subunit 6)
- CACNB2 (calcium voltage-gated channel auxiliary subunit beta 2)
- PRCP (prolylcarboxypeptidase)
- AMT (aminomethyltransferase)
- MIA2 (MIA SH3 domain ER export factor 2)
- CIB2 (calcium and integrin binding family member 2)
- CDT1 (chromatin licensing and DNA replication factor 1)
- ETHE1 (ETHE1 persulfide dioxygenase)
- ZNF451 (zinc finger protein 451)
- POLG2 (DNA polymerase gamma 2, accessory subunit)
- UTP14A (UTP14A small subunit processome component)
- HEBP1 (heme binding protein 1)
- HLTF (helicase like transcription factor)
- TCERG1 (transcription elongation regulator 1)
- MELK (maternal embryonic leucine zipper kinase)
- ATP11A (ATPase phospholipid transporting 11A)
- CAPN3 (calpain 3)
- BNC2 (basonuclin zinc finger protein 2)
- CMC2 (C-X9-C motif containing 2)
- EDA (ectodysplasin A)
- ZNF586 (zinc finger protein 586)
- BCLAF1 (BCL2 associated transcription factor 1)
- NOP14-AS1 (NOP14 antisense RNA 1)
- KNOP1 (lysine rich nucleolar protein 1)
- ENSA (endosulfine alpha)
- CHMP1B (charged multivesicular body protein 1B)
- CENPS (centromere protein S)
- HSP90B1 (heat shock protein 90 beta family member 1)
- DICER1 (dicer 1, ribonuclease III)
- FZD1 (frizzled class receptor 1)
- CD81 (CD81 molecule)
- ASIC2 (acid sensing ion channel subunit 2)
- SH3BP5 (SH3 domain binding protein 5)
- DNAH3 (dynein axonemal heavy chain 3)
- CHRNA9 (cholinergic receptor nicotinic alpha 9 subunit)
- CACNG5 (calcium voltage-gated channel auxiliary subunit gamma 5)
- CCL18 (C-C motif chemokine ligand 18)
- CAPZA2 (capping actin protein of muscle Z-line subunit alpha 2)
- ATF7IP (activating transcription factor 7 interacting protein)
- CARMIL1 (capping protein regulator and myosin 1 linker 1)
- CCR9 (C-C motif chemokine receptor 9)
- SYNGR3 (synaptogyrin 3)
- DYRK1B (dual specificity tyrosine phosphorylation regulated kinase 1B)
- DPY19L2P2 (DPY19L2 pseudogene 2)
- CEP72 (centrosomal protein 72)
- PKP3 (plakophilin 3)
- PTK2B (protein tyrosine kinase 2 beta)
- BOP1 (BOP1 ribosomal biogenesis factor)
- CALM1 (calmodulin 1)
- EAF2 (ELL associated factor 2)
- HLF (HLF transcription factor, PAR bZIP family member)
- LBR (lamin B receptor)
- PHGDH (phosphoglycerate dehydrogenase)
- JPT2 (Jupiter microtubule associated homolog 2)
- DECR1 (2,4-dienoyl-CoA reductase 1)
- DNAI2 (dynein axonemal intermediate chain 2)
- ADRA2A (adrenoceptor alpha 2A)
- CREB3L1 (cAMP responsive element binding protein 3 like 1)
- ATRAID (all-trans retinoic acid induced differentiation factor)
- CLU (clusterin)
- REEP5 (receptor accessory protein 5)
- VAV3 (vav guanine nucleotide exchange factor 3)
- FN1 (fibronectin 1)
- ATP2B1 (ATPase plasma membrane Ca2+ transporting 1)
- ERGIC3 (ERGIC and golgi 3)
- CCHCR1 (coiled-coil alpha-helical rod protein 1)
- ARID5B (AT-rich interaction domain 5B)
- CLDN7 (claudin 7)
- HSPH1 (heat shock protein family H (Hsp110) member 1)
- ARHGAP28 (Rho GTPase activating protein 28)
- ATP6V0A1 (ATPase H+ transporting V0 subunit a1)
- BCL6 (BCL6 transcription repressor)
- C5 (complement C5)
- PDIA3 (protein disulfide isomerase family A member 3)
- CORO1A (coronin 1A)
- CAT (catalase)
- CHD8 (chromodomain helicase DNA binding protein 8)
- SEC22B (SEC22 homolog B, vesicle trafficking protein)
- GLP2R (glucagon like peptide 2 receptor)
- CCDC59 (coiled-coil domain containing 59)
- C2CD2L (C2CD2 like)
- BHMT2 (betaine--homocysteine S-methyltransferase 2)
- CASP10 (caspase 10)
- CFH (complement factor H)
- GNAS (GNAS complex locus)
- C6orf62 (chromosome 6 open reading frame 62)
- ADH5 (alcohol dehydrogenase 5 (class III), chi polypeptide)
- AMZ2 (archaelysin family metallopeptidase 2)
- CD44 (CD44 molecule (IN blood group))
- ADGRE5 (adhesion G protein-coupled receptor E5)
- EHMT1 (euchromatic histone lysine methyltransferase 1)
- B3GALT1 (beta-1,3-galactosyltransferase 1)
- WDR26 (WD repeat domain 26)
- AKT3 (AKT serine/threonine kinase 3)
- HNF4G (hepatocyte nuclear factor 4 gamma)
- PPIL2 (peptidylprolyl isomerase like 2)
- FOXJ3 (forkhead box J3)
- ASB4 (ankyrin repeat and SOCS box containing 4)
- ACSBG1 (acyl-CoA synthetase bubblegum family member 1)
- C11orf71 (chromosome 11 open reading frame 71)
- BAP1 (BRCA1 associated deubiquitinase 1)
- KNL1 (kinetochore scaffold 1)

Down-regulated or lower (53):
ACTL7A, AMOT, ANGPT2, APOA1, APOOL, ATP2B2, BZW1, CACNB1, CAP2, CCNC, CEP57, CHML, COPB2, CXCR4, CYP2E1, CYP3A43, DGCR6L, DLX5, DNMT1, DTNA, ELK1, EPOR, EXT1, HAVCR1, HLA-DRA,
HNRNPD, HUNK, HUS1, IFT81, IL6ST, IPO9, KCNJ16, L1CAM, NOS2, NPEPL1, PAK6, PKLR, PLSCR2, PPFIBP2, PPP1CA, PSG1, PSMD10, PSMD2, REEP4, SFRP1, SLC29A1, SLC3A2, TCP11L1, TGFB3, TJAP1,
XK, ZNF821, ZNF83

Gene list: CPC006 CL34 6H-mw-a1-12-10.0
